Gene set: Monastrol
Species: Homo sapiens
Database: Enrichr library LINCS L1000 Chem Pert Consensus Sigs
Set type: genes differentially expressed after treatment with a drug or compound
Resource: https://maayanlab.cloud/sigcom-lincs/#/Download

Up-regulated or higher (245):
CSNK1A1, ADIRF, PPDPF, MYBL1, NIT1, ID3, CDKN3, NDNF, CDC42EP3, GREM2, CIRBP, PCBP2, EMP2, KCNG1, SLC16A4, ZFP36L1, OAZ1, MAT2A, CCDC85B, TMSB15A, SOWAHC, SLC3A1, SPA17, NMRK1, SMAD6,
RXRA, SCRG1, NR0B1, IER5, AOPEP, PHACTR2, AKR1B10, UPP1, ORMDL2, PRKACB, PROCR, FOXD1, EIF4G1, NQO2, MAFB, TMEFF1, RRS1, ENPP2, DKK1, NR3C1, RNF128, ANPEP, SHISAL1, FXYD5, DSTN,
KLRB1, ARID1A, TMEM204, TMEM230, FGF2, KRT81, IGFBP2, NELL2, WNT5A, LEF1, IL10RB, SCAF11, TRIB3, ARMC1, CEACAM5, NHERF1, CX3CR1, BCAR3, G6PD, TKT, CSTA, ANXA1, PBLD, ECM1, CAV2,
FDXR, HMGB1, SLC7A11, PAK1, LDB2, CDC20, TECR, CA2, MYO1B, MCAM, CAMK2N1, ACOT7, RHCG, ASNS, FAT4, ABCG2, TXNRD1, DDX10, GNS, DKK3, CYP1B1, STK17A, PRAME, DNAJA2, SDC1,
MALL, SLC25A6, NPY1R, NQO1, JPT1, RFC2, LSM6, ALDH3A1, HOXC6, GAREM1, ARHGEF2, TXN, NDE1, DSG3, PGD, FZD2, CYTL1, NAP1L1, CEP68, TOP2A, CANT1, KRCC1, PLK2, ZNF32, UGT2A3,
TUBB2B, AMOTL2, FOSL1, DGKA, NUP37, CES2, CCN2, SLC17A3, MATN2, FBN2, THYN1, FOXG1, ACAA2, UCHL1, RUNX1T1, CHAC1, CEACAM6, BAMBI, POU4F1, TRIM16, SPRR3, GADD45A, DYSF, ID2, NEBL,
KCNK2, SOX11, PTGES3, CARD10, ACTR2, S100B, SELENOT, CAPRIN1, ITGA6, TPD52L1, DENND1B, EIF5, HOXC10, CLIC3, CCNA2, RMI1, ALDOB, STAT1, TFDP1, GCLM, CEBPG, GLCE, MED1, NECTIN3, PSPH,
CYP26B1, CBR3, ALAS1, EPAS1, CADM1, PANK2, ARG2, IPO13, AKR1C3, GSTA1, MALT1, GNAQ, CPB1, NETO2, AKR1C2, GADD45B, LHFPL6, TP53I3, ASPA, ESM1, AKR1C1, PSMD11, TGFBR2, ID1, JUN,
SERPINB5, COL2A1, ANP32B, PSG5, DIXDC1, PSAT1, ABL1, RPS4Y1, RGS3, MAL, P3H2, TBL1XR1, CPQ, CD96, TEK, ECHDC3, RIDA, SALL1, CLCA4, ZSCAN18, STAT4, GOT1, AUTS2, SLC7A7, EPHA2,
PCK2, FLRT3, DUSP6, HMOX1, PLK1, PHLDA1, KRT19, AOC1, YWHAQ, FGFBP1, BHMT2, DNAJB1, TSC22D2, PTPRG, NOSIP, CRYAB, SPRED2, ENPEP, IL11RA, EPB41L1

Down-regulated or lower (247):
ABCC4, ACBD3, ACKR1, ADGRA3, AK4, ALCAM, ALDH18A1, AMPD3, ANKRD10, ANKRD28, APOD, AR, ARF4, ARFGAP3, ARG1, ARMCX3, BAG3, BBOF1, BCHE, BCL2A1, BHLHE40, BHLHE41, BNIP3, BNIP3L, C1R,
C1S, C2CD2, C3, CALML5, CBLB, CCL2, CCL20, CCL8, CCN5, CD163, CD9, CDK2AP1, CEBPD, CFB, CFH, CGA, CHI3L1, CHPT1, CILP, CLEC2B, COL16A1, COL6A1, COPA, COPG1, COPS7A,
CP, CREB3L1, CXCL13, CXCL8, CYFIP1, DAP, DCT, DDX21, DEGS1, DEPP1, DEPTOR, DLK1, DNAJB9, DPH2, DPYSL3, DRAM1, EGR1, EGR3, EIF2AK3, ENO2, ENTPD4, F13A1, F2RL1, FAM114A1, FAM3C,
FAM8A1, FAP, FCGR2A, FCGR2B, FKBP11, FLG, FOS, FOSL2, FUCA1, GAL, GFPT2, GLRX, GLUL, GMPR, GOLGA4, GOLPH3L, GOLT1B, GRAMD2B, GUCY1A1, HEXB, HK2, HP, ICA1, ICAM3, IFITM1,
IFITM2, IL1R1, IL20RA, IRS2, ITGAV, JMJD6, KDELR2, KDELR3, KDM3A, KHDC4, KRT23, LAPTM4B, LOX, LRRC59, LSS, LTF, LXN, MAFF, MAGED1, MAP7, MITF, MLPH, MMP7, MORF4L2, MTUS1,
MUC16, MUC5B, MYB, MYDGF, NAMPT, NARF, NDEL1, NEU1, NFKBIA, NINJ2, NNMT, NPAS2, NPC1, NR4A2, NUP58, OAT, P4HA1, PDE4DIP, PDGFRL, PDK1, PDLIM3, PDXDC1, PGK1, PGM1, PGM3,
PIP, PLA2G2A, PLAT, PLAUR, PLIN1, PLOD2, PLTP, PMM2, PNP, POFUT2, PPIF, PPP1CB, PRDX4, PROM1, PRRC1, PTGS2, QPRT, RAB6A, RABAC1, RARRES1, RBP4, RBPMS, RCN1, RGS1, RGS2,
RGS4, RHOBTB3, RIPK2, RNASE1, RNASET2, RNF144A, RNMT, RRAGD, RUNX1, S100A8, S100A9, SCG2, SCGB2A1, SEC13, SEC24A, SEC24D, SEC31A, SEC61G, SERPINA3, SERPINF1, SERPING1, SFRP4, SH3BGRL, SIK1, SINHCAF,
SLC12A8, SLC19A2, SLC39A14, SLC43A3, SLCO4A1, SLPI, SMPDL3A, SOD2, SORBS1, SPARCL1, SPINK2, SPON1, SPRY1, SQLE, SRPRB, SST, ST7, STC1, SUCO, TBC1D8, TCEAL4, TCEAL9, TENT5A, TGM2, THBS2,
TLE1, TMC5, TMED3, TMEM214, TMEM45A, TMOD1, TNFAIP3, TNFSF10, TPD52, TRAF5, TRAK2, TSLIG3A, TTC3, TYRP1, UFM1, UGT2B28, VGLL4, VSIG4, WDR45B, WIPI1, XBP1, ZNF395
